Set: 3d FT
Species: Rattus norvegicus
Database: Enrichr library TG GATES 2020
Set type: genes differentially expressed in rat or human cells and tissues after a compound
Resource: https://toxico.nibiohn.go.jp/english/

Genes (848):
Olr59, Aqp7, Aco1, Impdh2, Inhbe, Rfc3, Crot, LOC102546992, Pgp, Ipo5, Xiap, Cryl1, Mri1, Mx1, Gulo, Eif2a, Foxh1, LOC501038, Fam89a, Rad23b, Tnfrsf9, C1qc, Mix23, Enpp5, Cnot4,
Thumpd3, Myc, Zswim7, Fastkd2, Gnl3, Slc48a1, Timm21, Ifgga2l1, Apoa4, Gas5, Psmd7, C11h21orf91, Rbl1, Dtwd1, Ddx10, Lsm2, Psmd13, Abcc3, Gckr, Arfgef2, Krr1, Lyz2, Cstf3, Nop2, Clec4a3,
Psmd12, Ppm1k, Mmp2, Prnp, Pter, Acyp2, Hbb-b1, Zdhhc7, Dcun1d5, Pold1, Lrp5, Serpina6, Rac2, Psmd5, Wipf1, Gpt2, Tyrobp, Nqo1, Azin1, Ghrl, Plpp2, Lipc, Hsd17b2, Txlng, Map3k20,
Gbp2, Xpnpep3, Ddx28, Nup35, Fgl1, Marveld1, F2r, Scd, Usp3, Polr1c, B4galt1, CGCT, Igfbp3, Mad2l1, Aco2, Dhdds, Cacybp, Xpot, Id4, Ddx21, Mcm3, Ube2k, Sdhaf3, Mms22l, C1qb,
RT1-Da, Col1a2, Aplnr, Pcna, Tcerg1, Adh4, Tsku, Umps, Mdc1, Fgf1, Slc22a17, Cited2, Aen, Prmt3, Adpgk, Aox1, Plekhb1, St8sia1, Nudcd2, Kpnb1, Irs3, Qrsl1, Prdx6-ps2, Slc25a10, LOC102547700,
Gstm3, Pld4, Psmd2, Tfam, Csrp1, C1S1, Slc25a39, Hspb8, Nrg1, Bcs1l, Ptrh2, Polr1e, Slc17a3, Ctf1, Gpnmb, Itgae, Apon, Cxcl9, Atp5if1, Hsph1, Zwint, Pak1ip1, Mios, Nr1i3, Mapk1,
Wnk1, Igf2bp3, Arhgef3, Hcst, MEMO1P1, Gins4, Dnajc9, Rrm1, Dnaja3, Txnl1, Utp25, Tardbp, Hpf1, Tusc3, Cenpq, Gmps, Tcp1, Wdr12, Psph, Zdhhc2, Gbp7, Uri1, Ipo11, Slc22a8, Serpina11,
Pcp4l1, Cops3, Mgst2, Osgepl1, Nifk, Ctps1, Alkbh1, L3mbtl2, R3hdm2, Abcb1a, Heatr1, Foxa3, Hat1, Cltb, Trib3, Cybb, Spc25, Psmg3, Cd68, C1qa, Cxcl13, Cadm1, Cebpz, Cbfb, Trim24,
Sqstm1, Tyms, Cct7, Rrp1b, Phgdh, Pdhx, Unkl, Plcxd2, Cyfip2, Wfdc21, Psma6, Aif1, Slc5a6, Aldh1l1, Kyat1, Zpr1, Ca3, Ccl6, Hars1, LOC134484068, Ubxn2a, Chsy1, Fbxo46, Ugp2, Cct3,
Timm29, Mest, Slc6a6, Eef1d, Isg20, Serpina3n, Dut, Kctd5, Spast, Sik2, Uba5, Manba, Tubb5, Psip1, Ptpn21, Coq5, Ccne2, Adh7, Aldh1a1, Hlcs, Bud23, Rangrf, Ivd, Abca8a, Zfp688,
Trmt61a, Cfap298, Pde12, Gtf2h1, Pdgfrb, Cpt2, Kpna4, Pomk, Elovl5, Eif3b, Heatr3, Cyp1a1, Asf1a, Stac3, Trmt10b, Dmgdh, Mrm3, Popdc2, Afg3l2, Akt1s1, Kynu, Ptn, Akr1c3, Hyal3, Klhl21,
Slfn3, Mrpl9, Hsp90ab1, Spink1, Taf4b, Fcer1g, Inhba, Wee1, Inhbc, Ywhag, Ipo4, Mrpl50, Polr3k, Dlc1, Pcgf6, Wdr75, Eif2b3, Cd53, Sh3gl3, Plvap, Gsr, Eif3m, Poteml2, Asl, Rmp24,
Ywhah, Nop16, Nampt, Slc34a2, Cmtm6, LOC100912602, Eef1e1, Rogdi, Nup153, Cyp8b1, Cd74, Gclc, Mlec, Ifi44l, Arpp19, Txn1, Mgat4b, Slc17a1, WDR20RT, Paqr7, Chmp4c, Pdgfc, Tmem41a, Me1, Smtnl2,
Egr1, Epb41, Dlgap1, Lgsn, Hspb1, Aatf, Ubqln2, Cenpk, Timm8a1, Rangap1, Utp15, Gpld1, Tcn2, Bnip3, Setd5, Gramd2b, Fbxo30, Eif4ebp3, Fam151b, Cep76, Psma1, Psmb7, Por, Psma2, Rpf2,
Duoxa1, MCHM2, Bdh2, Mrps30, Plpp3, Alas1, Acsm2, Dact2, Rfc2, L2hgdh, Bhlhe40, Col3a1, Josd1, H1f0, Slc25a23, Exosc8, Gclm, Vps37a, Hmox1, Abcc6, Kif21a, Gtf3a, Zcchc10, Zng1a, Srd5a1,
Tfb2m, Mfhas1, Nsun2, Prps1, Rpa2, Polr1b, Cenpn, AK3L2-PS, Dstl1, Uqcc6, Serpina4, Napsa, Zeb2, Diablo, Faap20, Snrpd3, Gucy1b2, Reln, Topbp1, Zc3h15, Mrpl47, Cdc25a, Kxd1, Mmd2, Pycard, Slc22a30,
Gemin4, Aldh1b1, Naa15, Gprc5c, Dnph1, Rbm34, Alas2, Prex1, Gpatch4, Psmb3, Sod2, Tkt, Asf1b, Pgam5, Tcf19, LOC102554026, Srfbp1, Rnase4, Akr7a3, Aqp8, Cep170, Tomm5, Psmg2, Pabpc4, Mrpl46,
Dap, Slc26a1, Chchd5, Slc43a1, Vim, Pip4p2, Itgal, Psmd14, Cyp17a1, Cavin3, Nop56, C8h15orf61, Aldh1a7, Tma16, Serpina3m, Ndc1, Tefm, Tomm70, Eif1a, Nolc1, Hdhd3, Cxadr, Spc24, Pitrm1, Reep6,
Nop58, Snrpa1, Entpd5, Cbx5, Cct4, Odc1, Chek1, Apmap, Thnsl1, St13, Selenbp1, Ypel3, Slco1b2, Tm2d3, Anxa7, Dnajb1, Tspan33, Mrpl39, Hsd11b2, Hscb, Psma5, Gpr108, Slco1a6, Trim25, Zfp367,
Smc2, Ptprj, Hibch, Brix1, P2ry2, Npas2, Akr1b15, Papss2, Glyatl2, Nsfl1c, Gldc, Adrm1, Tbcc, Cpq, Sult1c3, Trim37, Mrpl55, Ncaph, Snx10, Pyroxd2, Enc1, Acot4, B2m, Timcc, Nrep,
Yrdc, Asns, Vrk1, Gstm2, Gsta4, Abcc4, Rbm33, Gstm1, Gsta3, Ppan, Pno1, Slco2a1, Laptm5, RT1-Ba, Ogfod3, Prodh1, Malsu1, Znrd2, Exosc7, Cmc1, Col4a5, Col1a1, Fggy, Cct6a, Afm, Slc45a3, Apoa5,
Ppcs, Snap29, Ugdh, Mcm7, Cdk8, Csf1r, Usp10, Cct5, Paqr9, Tsr1, Lgals3, Polr3g, Tnpo1, Elac2, Cct8, Rhbdf1, Slc66a3, Pik3c2g, TCPM1, Fgl2, Cdca7, Fdx2, Ptprf, Sectm1b, Mrc1,
Ech1, Hirip3, Nap1l1, Impact, Lama3, Noc2l, Nup205, Uggt1, Bbox1, Coq10a, Ndufaf4, Rell1, 2610008E11Rikl, Iars1, Tomt, Nudt4, Ciao2b, Slc35e3, Fcna, Prmt5, Htatip2, Ube2j1, Pmm2, Yars1, Hprt1,
Trim5, Sv2b, Uhrf1, Ugt2b7, Mup4l1, Mrps2, Mocs2, Myocd, Krt87, Ppp2r1b, SMS-PS, Pygl, Crem, Als2cl, Pbk, Selenow, Pold2, Pnpt1, Cd5l, Gstp1, Akr1c1, Hao2, Adamts7, Psmd6, Ubr7,
Lin9, Zfand5, Prmt7, Shank2, Mtrf1l, Psat1, Cct2, Tpst1, Hs2st1, Xpo4, Ybx3, Cyp2d4, Ca2, Lcp1, Gaa, Afg2b, Atp6v1g1, Pclaf, Mcrip2, Bcl7c, Slc46a1, Itih1, Rprm, Slc6a9, Zfp593,
Yars2, Abcb6, Nucleolin, Chaf1a, RT1-Db1, S100a6, Agxt, Pelo, Agfg1, Psmc4, Ugt2a1, Slc13a4, Eif4e2, Cyp2t1, Cyp3a9, Macir, Nxt1, Rfc4, Ipo7, Creg1, Daam1, Arih1, Setd4, St8sia3, Rab5if,
Serpina7, Rrp12, Col6a1, Polr1d, Pf4, Fcgr3a, Eif2s1, Dimt1, Psmc2, Usp14, Laptm4b, Ppp2r2d, Uchl3, Mrps18b, Psma4, GM50478, Hmgcr, Tspyl4, Dcn, Mcm4, Tsc22d1, E2f1, Tbrg4, Rnf138, Lsm10,
Atad3a, Rcc2, Mgme1, Psma7, Slc3a2, Anxa3, Xpo1, Sesn2, Ano7, Pklr, Mtmr7, Lgals8, Wdr3, Pmm1, E2f5, Loxl2, Gemin8, Hsdl2, Pfdn4, Gstcd, Abhd4, Ephx1, Lrrc51, Dio1, Rcan2,
Cyp2a2, Galk2, Gas6, Dhx9, Mdm2, Mreg, Mtap, Afp, Fabp2, Thop1, Mt2, Anpep, Gmnn, Nup155, Mrpl19, Clip2, Ptgr1, Pdxkl1, Dscc1, Acyp1, Srxn1, Pes1, Bub1, Apex1, EIF3J1,
Nectin2, Gstt1, Ahsa1, Chordc1, Atrn, Zfand2a, Rnaseh2b, Tpm3, Ftsj3, Oaf, Fmo1, Mrpl38, Cry1, Acsl5, Pdcl3, Macrod1, Col18a1, Eif3g, Rbbp7, Rbm5, Fastkd5, Bmf, Fabp5, Extl1, Abtb3,
Ccng1, Prkaca, Api5, Slc20a1, Pacsin2, Bcar3, Mcm6, L3hypdh, Nup43, Epcam, Dph5, Gstm4, Smim14, Znhit6, Lamtor3, Cxcl12, Lipa, Gar1, Eml4, Ola1, Slbp, Comtd1, Nol8, Chka, Mybl1,
Fbxl5, Mettl22, Rarres2, Lin54, Nup85, Zmiz2, Stip1, Riok2, LOC100365089, Lhpp, Uchl5, AKR7A5, Ppil3, Tfrc, Prim1, AMD2, Tfe3, Mrpl12, Ly6e, Aimp1, Hdgf, Cldn25, Ugt2b1, Pla2g12a, Txnrd1,
Cyp3a23-3a1, Wdr89, Gstt3, Ugt2b34l1, Ipp, Aimp2, Nars1, Atad2, Nploc4, Abhd2, Hikeshi, Fam149a, Prpf4, Rex1bd, Mrpl49, Ppm1b, Nox4, Zkscan1, Fabp7, Srpk1, Ms4a6a, Nrbp2, Mcm5, Fen1, Gnai3,
Gnmt, Avpr1a, Ccdc125, Cpsf6, Wwc3, Epb41l4a, Polr1f, Cdt1, Wdr43, Rrs1, Ppid, Gart, Phf6, Cyp1a2, Adprm, Psmc5, Dhx30, Trub1, Bag3, Fyb1
